Organism: Homo sapiens
Source: Enrichr library LINCS L1000 Chem Pert
Set type: genes differentially expressed after treatment with a drug or compound
Resource: https://clue.io/

Up-regulated or higher (81):
- ABCC3 (ATP binding cassette subfamily C member 3)
- ABCG1 (ATP binding cassette subfamily G member 1)
- ACTN1 (actinin alpha 1)
- AREG (amphiregulin)
- ARHGAP29 (Rho GTPase activating protein 29)
- ARHGEF2 (Rho/Rac guanine nucleotide exchange factor 2)
- ATF3 (activating transcription factor 3)
- BASP1 (brain abundant membrane attached signal protein 1)
- CCN1 (cellular communication network factor 1)
- CD58 (CD58 molecule)
- CD9 (CD9 molecule)
- CDKN1A (cyclin dependent kinase inhibitor 1A)
- CXCL13 (C-X-C motif chemokine ligand 13)
- DDIT4 (DNA damage inducible transcript 4)
- DNAJB4 (DnaJ heat shock protein family (Hsp40) member B4)
- DUSP1 (dual specificity phosphatase 1)
- DUSP5 (dual specificity phosphatase 5)
- DUSP6 (dual specificity phosphatase 6)
- EGR1 (early growth response 1)
- EIF5A (eukaryotic translation initiation factor 5A)
- ELL2 (elongation factor for RNA polymerase II 2)
- FAM171A1 (family with sequence similarity 171 member A1)
- FCMR (Fc mu receptor)
- FHL2 (four and a half LIM domains 2)
- FN1 (fibronectin 1)
- GABARAPL1 (GABA type A receptor associated protein like 1)
- GADD45A (growth arrest and DNA damage inducible alpha)
- H2AC6 (H2A clustered histone 6)
- HBEGF (heparin binding EGF like growth factor)
- IER3 (immediate early response 3)
- IGFBP1 (insulin like growth factor binding protein 1)
- IGFBP3 (insulin like growth factor binding protein 3)
- IL6ST (interleukin 6 cytokine family signal transducer)
- INHBA (inhibin subunit beta A)
- INPP1 (inositol polyphosphate-1-phosphatase)
- IRF7 (interferon regulatory factor 7)
- ITGAV (integrin subunit alpha V)
- JAG1 (jagged canonical Notch ligand 1)
- KLF6 (KLF transcription factor 6)
- KRT18 (keratin 18)
- KRT23 (keratin 23)
- LAMC2 (laminin subunit gamma 2)
- LIMCH1 (LIM and calponin homology domains 1)
- LITAF (lipopolysaccharide induced TNF factor)
- LRP10 (LDL receptor related protein 10)
- MAF (MAF bZIP transcription factor)
- MAOA (monoamine oxidase A)
- MAP1LC3B (microtubule associated protein 1 light chain 3 beta)
- MCL1 (MCL1 apoptosis regulator, BCL2 family member)
- ME1 (malic enzyme 1)
- MICALL1 (MICAL like 1)
- MIR22HG (MIR22 host gene)
- NOS3 (nitric oxide synthase 3)
- NT5E (5'-nucleotidase ecto)
- PLAUR (plasminogen activator, urokinase receptor)
- PLCB4 (phospholipase C beta 4)
- PMEPA1 (prostate transmembrane protein, androgen induced 1)
- POLD4 (DNA polymerase delta 4, accessory subunit)
- PRAME (PRAME nuclear receptor transcriptional regulator)
- PRNP (prion protein (Kanno blood group))
- RAB13 (RAB13, member RAS oncogene family)
- SAT1 (spermidine/spermine N1-acetyltransferase 1)
- SERPINE1 (serpin family E member 1)
- SIK1 (salt inducible kinase 1)
- SIRT3 (sirtuin 3)
- SLC35F2 (solute carrier family 35 member F2)
- SLC67A1 (solute carrier family 67 member 1)
- SLC7A11 (solute carrier family 7 member 11)
- STC2 (stanniocalcin 2)
- TFPI (tissue factor pathway inhibitor)
- TFPI2 (tissue factor pathway inhibitor 2)
- THBS1 (thrombospondin 1)
- TIMP1 (TIMP metallopeptidase inhibitor 1)
- TM4SF1 (transmembrane 4 L six family member 1)
- TNFRSF10B (TNF receptor superfamily member 10b)
- TNFRSF12A (TNF receptor superfamily member 12A)
- TUBB6 (tubulin beta 6 class V)
- TXNIP (thioredoxin interacting protein)
- USP6NL (USP6 N-terminal like)
- YPEL5 (yippee like 5)
- ZMAT3 (zinc finger matrin-type 3)

Down-regulated or lower (113):
- NEIL3 (nei like DNA glycosylase 3)
- SKIC8 (SKI8 subunit of superkiller complex)
- PCOLCE2 (procollagen C-endopeptidase enhancer 2)
- LPCAT1 (lysophosphatidylcholine acyltransferase 1)
- OIP5 (Opa interacting protein 5)
- KIF15 (kinesin family member 15)
- CDC6 (cell division cycle 6)
- MCM4 (minichromosome maintenance complex component 4)
- CDK1 (cyclin dependent kinase 1)
- DCN (decorin)
- RFC5 (replication factor C subunit 5)
- MCM10 (minichromosome maintenance 10 replication initiation factor)
- BRIP1 (BRCA1 interacting DNA helicase 1)
- PODXL (podocalyxin like)
- SPARCL1 (SPARC like 1)
- COL1A1 (collagen type I alpha 1 chain)
- HMGB2 (high mobility group box 2)
- PPP2R1B (protein phosphatase 2 scaffold subunit Abeta)
- SLC37A4 (solute carrier family 37 member 4)
- CDC25A (cell division cycle 25A)
- DSCC1 (DNA replication and sister chromatid cohesion 1)
- FOXM1 (forkhead box M1)
- BEX1 (brain expressed X-linked 1)
- GYG2 (glycogenin 2)
- GOLT1B (golgi transport 1B)
- COL3A1 (collagen type III alpha 1 chain)
- SKP2 (S-phase kinase associated protein 2)
- S100A7 (S100 calcium binding protein A7)
- ZWINT (ZW10 interacting kinetochore protein)
- FEZ1 (fasciculation and elongation protein zeta 1)
- SPC25 (SPC25 component of NDC80 kinetochore complex)
- DPP4 (dipeptidyl peptidase 4)
- LAMP5 (lysosome associated membrane protein 5)
- EZH2 (enhancer of zeste 2 polycomb repressive complex 2 subunit)
- C1S (complement C1s)
- TMEM176B (transmembrane protein 176B)
- PTGER4 (prostaglandin E receptor 4)
- GINS1 (GINS complex subunit 1)
- MCM3 (minichromosome maintenance complex component 3)
- PI3 (peptidase inhibitor 3)
- CD24 (CD24 molecule)
- BIRC5 (baculoviral IAP repeat containing 5)
- CD36 (CD36 molecule (CD36 blood group))
- CADM1 (cell adhesion molecule 1)
- CHEK1 (checkpoint kinase 1)
- RFC3 (replication factor C subunit 3)
- ASRGL1 (asparaginase and isoaspartyl peptidase 1)
- TK1 (thymidine kinase 1)
- FBXO5 (F-box protein 5)
- LMNB1 (lamin B1)
- CDO1 (cysteine dioxygenase type 1)
- ENPP2 (ectonucleotide pyrophosphatase/phosphodiesterase 2)
- RAD51 (RAD51 recombinase)
- COL6A3 (collagen type VI alpha 3 chain)
- PID1 (phosphotyrosine interaction domain containing 1)
- GDPD5 (glycerophosphodiester phosphodiesterase domain containing 5)
- UNG (uracil DNA glycosylase)
- ATAD2 (ATPase family AAA domain containing 2)
- B3GNT1
- MAD2L1 (mitotic arrest deficient 2 like 1)
- FABP5 (fatty acid binding protein 5)
- TMPO (thymopoietin)
- UBE2C (ubiquitin conjugating enzyme E2 C)
- CALB1 (calbindin 1)
- SNX10 (sorting nexin 10)
- COL1A2 (collagen type I alpha 2 chain)
- HILPDA (hypoxia inducible lipid droplet associated)
- DLGAP5 (DLG associated protein 5)
- MCM5 (minichromosome maintenance complex component 5)
- DPYSL2 (dihydropyrimidinase like 2)
- MKI67 (marker of proliferation Ki-67)
- IMPA2 (inositol monophosphatase 2)
- SMAD1 (SMAD family member 1)
- TRIB2 (tribbles pseudokinase 2)
- SUV39H1 (SUV39H1 histone lysine methyltransferase)
- BRCA1 (BRCA1 DNA repair associated)
- NCAPG2 (non-SMC condensin II complex subunit G2)
- MCM6 (minichromosome maintenance complex component 6)
- BUB1 (BUB1 mitotic checkpoint serine/threonine kinase)
- SLC29A1 (solute carrier family 29 member 1 (Augustine blood group))
- CHEK2 (checkpoint kinase 2)
- FEN1 (flap structure-specific endonuclease 1)
- MCAM (melanoma cell adhesion molecule)
- SLC39A8 (solute carrier family 39 member 8)
- CDCA4 (cell division cycle associated 4)
- VCAM1 (vascular cell adhesion molecule 1)
- TOP2A (DNA topoisomerase II alpha)
- POLE2 (DNA polymerase epsilon 2, accessory subunit)
- CCNA2 (cyclin A2)
- NR2F1 (nuclear receptor subfamily 2 group F member 1)
- PBK (PDZ binding kinase)
- RRM2 (ribonucleotide reductase regulatory subunit M2)
- SERPINF1 (serpin family F member 1)
- DHFR (dihydrofolate reductase)
- DPYD (dihydropyrimidine dehydrogenase)
- LUM (lumican)
- RAD51AP1 (RAD51 associated protein 1)
- PRKAR2B (protein kinase cAMP-dependent type II regulatory subunit beta)
- SPP1 (secreted phosphoprotein 1)
- CRYBG1 (crystallin beta-gamma domain containing 1)
- KIF11 (kinesin family member 11)
- MCM2 (minichromosome maintenance complex component 2)
- PRDX2 (peroxiredoxin 2)
- CENPA (centromere protein A)
- COL15A1 (collagen type XV alpha 1 chain)
- KIF18B (kinesin family member 18B)
- SMC2 (structural maintenance of chromosomes 2)
- LSM6 (LSM6 homolog, U6 small nuclear RNA and mRNA degradation associated)
- NREP (neuronal regeneration related protein)
- MTHFD1 (methylenetetrahydrofolate dehydrogenase, cyclohydrolase and formyltetrahydrofolate synthetase 1)
- TMEM176A (transmembrane protein 176A)
- GINS2 (GINS complex subunit 2)
- CA2 (carbonic anhydrase 2)

Set: LJP005 HEPG2 24H-PF-477736-10
